Set: RHPN2
Species: Homo sapiens
Database: Harmonizome dataset LINCS L1000 CMAP CRISPR Knockout Consensus Signatures
Description: rhophilin, Rho GTPase binding protein 2. This gene encodes a member of the rhophilin family of Ras-homologous (Rho)-GTPase binding proteins. The encoded protein binds both GTP- and GDP-bound RhoA and GTP-bound RhoB and may be involved in the organization of the actin cytoskeleton. [provided by RefSeq, Apr 2009] (NCBI Entrez Gene Database, 85415)
Link: https://ncbi.nlm.nih.gov/gene/85415
Set type: gene perturbation
Association: gene-gene associations by differential expression of gene A following perturbation of gene B
Measurement: gene expression by L1000 assay

Increased expression (250):
SYNGR3, ISG15, ATF3, IFI6, IFI27, IFIT1, CXCL13, CXCL10, FTH1, IFI44L, JMJD6, GEM, MAFB, CADM1, MX1, MAP1LC3B, MXRA7, IL7R, CXCR4, GPRC5A, CST3, SLC38A1, MIR22HG, IRF7, GPNMB,
GBP1, IFITM1, IFIH1, XAF1, PTP4A1, OAS1, ADAMDEC1, TOX, CAB39, UBE2L6, CXCL9, GZMA, FOXD1, SDC4, MBD1, HERC5, SNHG32, FUCA1, SP110, USP18, GCH1, TNFRSF12A, RELB, PTGER4, RSAD2,
ERGIC2, TPST2, GNAS, CCL20, IL2RB, DNAJA3, DEFB1, GZMK, GNG11, PARP12, TDO2, DDX60, PLBD1, DDIT3, CTSK, CLU, BCAS2, IRF9, RAD23B, OPTN, OSBPL2, MLF1, TNFRSF10B, CCNE1, CCL19,
MX2, AMDHD2, CCL5, NR3C1, GPR137B, KLF4, SNAP29, SERPINB2, CHIC2, PLSCR1, ZNF281, ANXA4, DSP, NFE2L2, HTRA1, IFIT5, TUFT1, TIMM13, IFIT2, PSAP, MMP9, IFI44, IFI35, PIP5K1A, SAT1,
DUSP2, H2AC8, DLX2, TAP1, CHKB, ZMAT3, HIGD1A, HSPH1, STAG3, PHTF2, BST2, CHN1, DSE, VCAM1, ZNHIT1, SCG5, CXCL11, IFI30, SIK1, TSPYL5, RAB9A, NEU1, APOC1, CCNB1IP1, BTG3,
TFPI2, LYRM4, TMEM59, SFTPA2, CTSA, SFTPB, UXT, PLAUR, CTSV, BSG, OSBPL3, PACSIN2, COQ10B, MYO1C, TMEM106B, PER2, RNASE6, PSMA5, CDKN1A, RNF167, SCN3A, NT5C3A, HEXB, C2, OAS2,
GABARAPL1, ESF1, MCL1, CTBS, WASL, RIGI, NPC2, C1QA, IL18, INTS6, TM9SF3, PSMB9, HMOX1, IFIT3, TBC1D31, SMPDL3A, ITCH, MS4A6A, COL16A1, SNAP23, PRSS23, BUD31, CCN3, GADD45B, NEAT1,
ATP6V1E1, AREG, CD86, CRISPLD2, BTN3A3, SIKE1, ITK, GSTM3, LAMP3, PSMF1, PLD3, UQCR11, PXDC1, ST13, BIK, SP100, TOX3, ITGAV, PFKP, TRIM22, PLEKHB2, HCCS, EIF4E2, BAG2, C1R,
TSC22D1, PENK, PICALM, DHDDS, SNX3, GZMB, KCTD12, ICAM1, PDPK1, KLF9, HERC6, LGALS2, ARG1, CYBB, IPCEF1, ACP5, NADK, SC5D, ACOT13, IFITM3, ITM2B, PPIF, SDS, RIN2, FOSB,
C1orf54, CYBRD1, APOBEC3B, CHMP5, ABCA12, GUK1, KMO, SGCB, CBS, HSPA4L, ARHGAP15, FYB1, ATP6V1F, ELOVL4, EGFL6, NBPF10, SEMA3C, ENTPD1, BAD, NIBAN1, DYNLT1, MT2A, TMEM50B, PTGES, TRIM38

Decreased expression (250):
ZDHHC6, SNCA, CXCL1, FABP4, CXCL5, CDH3, SORBS2, ABLIM1, GABRP, TFF1, CEACAM1, NES, PLAT, LTF, SFRP1, CXCL6, KRT5, SERPINB5, MAOB, DPYSL3, DUOX2, NTS, TCN1, OLFM4, NPTX2,
CRABP2, PODXL, TACSTD2, SYNM, ATP1A2, PROM1, PRTN3, RARRES1, TFF3, TM4SF1, SCD, KRT13, EEF1A2, BHLHE41, SERPINB3, HOXC6, NELL2, DHCR24, BGN, SPINT2, MFAP2, SERPINA3, PUF60, APOD, AGTR1,
LXN, FABP7, PTPRE, TNS1, P4HB, CASP10, CRYBG1, SERPINB4, RGS5, CRISP3, PLPP2, AKR1B10, HIP1, GREB1, MYH11, FADS1, CEACAM5, KRT19, BUB3, SRGN, PLIN2, MIA, LUC7L3, KAZN, TTN,
NTRK2, SPRR3, IPO13, PDZK1, SOX10, FHOD3, GSTA1, ARHGDIB, PDZK1IP1, LY6D, MPO, ADD3, SMARCA1, ANGPT2, NID2, MGP, SORBS1, SPOCK1, FABP5, IDH2, TIE1, KHDRBS3, PSCA, FANCL, FBLN5,
ARMCX1, SLPI, GRIA2, GUCY2C, PKM, F3, TRIM29, SERPINE2, NSD2, SEC14L1, PBX1, HNRNPA2B1, MAP7, HEY1, RET, ARID4A, LRP4, CADPS2, ANXA10, MALL, CD40, MTARC1, ANP32E, NFASC, AQP3,
HYOU1, DLK1, ARMCX2, CXCL12, SLC47A1, MYBL2, ELANE, FASN, PRKCA, NQO2, RAMP3, CXCL14, ENTREP1, GYS1, HS3ST1, SERPINB6, ARID1A, TNC, MAPK13, RNF128, IGFBP4, KIF20A, TPM3, PLPP3, CAVIN3,
PDE4B, MKI67, RAB11A, AGR2, PDE2A, ANXA5, MSN, WDTC1, KRT17, RTN2, TAGLN, ADO, TFDP1, ALDH1A2, PPARG, ARHGEF40, PELI1, TBX3, ALDH3A1, MMP7, SYNE2, CD200, PIP4K2B, PDCD4, CEP170,
GMDS, SERPINB1, CREB3L2, TNNI1, PITX1, MAP3K5, HOXA5, NUSAP1, XPO7, ICMT, RAPGEF5, LASP1, A2M, MTA1, SMC1A, AZU1, TIMELESS, PRKDC, FHL1, INSR, UROS, EIF4EBP1, LGALS1, SLC38A10, NHERF1,
PAM, POLG2, KIF15, ERMP1, KCNK3, FTO, MCAM, VCP, PDK4, CHRM3, ANPEP, UNG, CDKN2C, CALR, ATP2A2, DNMT3A, SEPTIN10, GALNT6, SLC25A37, CLCA4, MYL2, GATM, PFKFB3, KIF5C, BEX1,
IL17RB, CA9, VIM, PCSK5, NPY1R, FANCG, SPRY1, MRPS16, DCHS1, CDC42EP3, PLSCR4, KRT15, RASAL1, RPS6KA2, EPRS1, SAE1, TNNI2, STON1, LIG1, SIRT3, OLFM1, KRT23, MAPRE2, CLDN10, TUBB2B
